Gene list: CPC011 VCAP 24H-oxaprozin-10.0
Species: Homo sapiens
Database: Enrichr library LINCS L1000 Chem Pert
Set type: genes differentially expressed after treatment with a drug or compound
Resource: https://clue.io/

Up-regulated or higher (90):
CTDSPL, ARFGAP2, EPOR, MOG, FBXO11, GLP1R, CD84, MLN, HLF, C6orf47, ALOX5AP, GFAP, KLF9, HTR5A, DMWD, CLEC16A, ATP2A2, JPT2, BRD3OS, APBB2, CTDSP2, AAGAB, NEUROG3, ACTL7B, GLRX5,
NPRL3, GPR161, DYNLL1, P2RY13, ADCYAP1, ALG12, CEP170, HCRTR2, CALHM2, ETV2, ATXN2L, PTPN2, AMDHD2, MVB12B, HSD17B6, CD74, CHRM5, SPAG7, CEBPD, SPP1, IGLL1, APBA1, TRAPPC6A, ME2, IDUA,
PCNX4, LSM14A, ATF7IP, HEXA, CDK8, FERMT2, ACTL7A, ARID5B, NRXN2, C1QA, SOS2, DLK2, ABCA5, PROS1, GP2, MARS1, CLINT1, ECHS1, ABCA6, CCDC144A, BHLHE40, C1orf35, CTBP2, DCTD, CCR1,
HPRT1, ARHGEF3, ADRA2A, ARFIP1, WSB1, CNTNAP2, BAIAP2, ARHGAP35, CFH, TEX41, MBNL1, GRM7, ADH5, DIMT1, CLDN15

Down-regulated or lower (97):
- SRGN (serglycin)
- GRID2 (glutamate ionotropic receptor delta type subunit 2)
- DEGS1 (delta 4-desaturase, sphingolipid 1)
- GK (glycerol kinase)
- GNAI1 (G protein subunit alpha i1)
- SYNGR3 (synaptogyrin 3)
- TSLIG2 (tRNA splicing ligase complex subunit 2)
- CTTN (cortactin)
- C2CD2 (C2 calcium dependent domain containing 2)
- AMD1 (adenosylmethionine decarboxylase 1)
- TRAPPC13 (trafficking protein particle complex subunit 13)
- AMH (anti-Mullerian hormone)
- ADRB2 (adrenoceptor beta 2)
- DENR (density regulated re-initiation and release factor)
- DRD2 (dopamine receptor D2)
- PLEKHH3 (pleckstrin homology, MyTH4 and FERM domain containing H3)
- PSME2 (proteasome activator subunit 2)
- AGGF1 (angiogenic factor with G-patch and FHA domains 1)
- FOLH1 (folate hydrolase 1)
- NR4A2 (nuclear receptor subfamily 4 group A member 2)
- DDX17 (DEAD-box helicase 17)
- IFI44L (interferon induced protein 44 like)
- GUCY1A2 (guanylate cyclase 1 soluble subunit alpha 2)
- UBE3C (ubiquitin protein ligase E3C)
- SHB (SH2 domain containing adaptor protein B)
- RBM6 (RNA binding motif protein 6)
- CLK4 (CDC like kinase 4)
- FKBP1A (FKBP prolyl isomerase 1A)
- CDKN2D (cyclin dependent kinase inhibitor 2D)
- TGFBR2 (transforming growth factor beta receptor 2)
- AURKA (aurora kinase A)
- DDB2 (damage specific DNA binding protein 2)
- ADCY1 (adenylate cyclase 1)
- CNOT4 (CCR4-NOT transcription complex subunit 4)
- PIP4K2B (phosphatidylinositol-5-phosphate 4-kinase type 2 beta)
- LINC00652 (long independently transcribed non-coding RNA 652)
- PSMG1 (proteasome assembly chaperone 1)
- FKBP4 (FKBP prolyl isomerase 4)
- CHD9 (chromodomain helicase DNA binding protein 9)
- TPD52L2 (TPD52 like 2)
- CD84 (CD84 molecule)
- TRPM3 (transient receptor potential cation channel subfamily M member 3)
- CD24 (CD24 molecule)
- CHMP6 (charged multivesicular body protein 6)
- INPP1 (inositol polyphosphate-1-phosphatase)
- PRKACA (protein kinase cAMP-activated catalytic subunit alpha)
- GGA3 (golgi associated, gamma adaptin ear containing, ARF binding protein 3)
- GART (phosphoribosylglycinamide formyltransferase, phosphoribosylglycinamide synthetase, phosphoribosylaminoimidazole synthetase)
- SLC38A6 (solute carrier family 38 member 6)
- ACTN4 (actinin alpha 4)
- BTF3P11 (basic transcription factor 3 pseudogene 11)
- PODXL (podocalyxin like)
- ADM (adrenomedullin)
- RBM15B (RNA binding motif protein 15B)
- CHD7 (chromodomain helicase DNA binding protein 7)
- MAPRE3 (microtubule associated protein RP/EB family member 3)
- TCEA2 (transcription elongation factor A2)
- KIR3DL1 (killer cell immunoglobulin like receptor, three Ig domains and long cytoplasmic tail 1)
- ATP8B2 (ATPase phospholipid transporting 8B2)
- ANGPTL4 (angiopoietin like 4)
- CPLANE1 (ciliogenesis and planar polarity effector complex subunit 1)
- APOE (apolipoprotein E)
- RPL39L (ribosomal protein L39 like)
- CNOT8 (CCR4-NOT transcription complex subunit 8)
- TM9SF1 (transmembrane 9 superfamily member 1)
- DUSP3 (dual specificity phosphatase 3)
- HLA-DPA1 (major histocompatibility complex, class II, DP alpha 1)
- LSR (lipolysis stimulated lipoprotein receptor)
- BAD (BCL2 associated agonist of cell death)
- CIAO3 (cytosolic iron-sulfur assembly component 3)
- ARL1 (ARF like GTPase 1)
- CNOT3 (CCR4-NOT transcription complex subunit 3)
- NR4A3 (nuclear receptor subfamily 4 group A member 3)
- GTSE1 (G2 and S-phase expressed 1)
- RRP8 (ribosomal RNA processing 8)
- IKBKE (inhibitor of nuclear factor kappa B kinase subunit epsilon)
- SMNDC1 (survival motor neuron domain containing 1)
- COASY (Coenzyme A synthase)
- FGF14 (fibroblast growth factor 14)
- APRT (adenine phosphoribosyltransferase)
- EID1 (EP300 interacting inhibitor of differentiation 1)
- AKT1 (AKT serine/threonine kinase 1)
- PLSCR4 (phospholipid scramblase 4)
- DYNC2LI1 (dynein cytoplasmic 2 light intermediate chain 1)
- NPR2 (natriuretic peptide receptor 2)
- DIPK2B (divergent protein kinase domain 2B)
- CHST3 (carbohydrate sulfotransferase 3)
- ARF1 (ARF GTPase 1)
- PHC1 (polyhomeotic homolog 1)
- SPTAN1 (spectrin alpha, non-erythrocytic 1)
- FCAR (Fc alpha receptor)
- HGF (hepatocyte growth factor)
- EED (embryonic ectoderm development)
- TADA3 (transcriptional adaptor 3)
- RFX1 (regulatory factor X1)
- CRK (CRK proto-oncogene, adaptor protein)
- AGPAT1 (1-acylglycerol-3-phosphate O-acyltransferase 1)
